Set: CPC013 HA1E 6H-BRD-K63068307-10.0
Species: Homo sapiens
Database: Enrichr library LINCS L1000 Chem Pert
Set type: genes differentially expressed after treatment with a drug or compound
Resource: https://clue.io/

Up-regulated or higher (102):
ACBD3, ADGRL4, ADRA1A, AGRN, AHCYL2, ALOX5AP, ASAP2, ATP6V0A1, BAG3, BMP3, CAPN10, CGA, COCH, COLQ, DCAF11, DPF2, EHD2, EPS15, EXT1, HSPG2, HUNK, HUS1, HYOU1, ICAM2, IFNGR1,
IL12A, IL16, IL17RC, IL22RA1, INHBE, IQCH, ITIH4, KAT8, KCNA5, KCNJ16, KCNMA1, KCNQ2, KLHL26, KLK13, L1CAM, LAMP2, LONP2, LOXL2, LPCAT4, MFNG, MS4A12, MSX1, MTMR7, NBR1, NCK1,
NCR3, NEU2, NFIB, NOX1, NPAS1, NPHP4, NPHS1, NPHS2, NPY, NQO2, NR0B1, NR0B2, NR4A3, NRP1, NRTN, NRXN3, OGFRL1, P2RY14, PATJ, PDE4DIP, PLEKHH3, POU3F2, PPFIBP1, PPFIBP2, PPIA,
PPID, PPM1G, PPM1H, PPP2R5B, PRAMEF11, PRDM5, PRDM9, PRNP, PRR14, PTPN13, QKI, RBCK1, SERPINA6, SFI1, ST8SIA3, SYNRG, TAF6, TAOK2, TCF12, TCF3, TM4SF1, TNFAIP8, UBAP2L, WFDC8, ZFAND5,
ZNF329, ZNF407

Down-regulated or lower (80):
- ADCY2 (adenylate cyclase 2)
- ADGRB3 (adhesion G protein-coupled receptor B3)
- ADISSP (adipose secreted signaling protein)
- ADSL (adenylosuccinate lyase)
- AMZ2 (archaelysin family metallopeptidase 2)
- ANXA11 (annexin A11)
- AP1M2 (adaptor related protein complex 1 subunit mu 2)
- APBB2 (amyloid beta precursor protein binding family B member 2)
- APC2 (APC regulator of Wnt signaling pathway 2)
- APOC4 (apolipoprotein C4)
- APOE (apolipoprotein E)
- AQP1 (aquaporin 1 (Colton blood group))
- ARMH3 (armadillo like helical domain containing 3)
- ARRB2 (arrestin beta 2)
- ASGR2 (asialoglycoprotein receptor 2)
- ASH1L (ASH1 like histone lysine methyltransferase)
- ASIC1 (acid sensing ion channel subunit 1)
- ATXN7L1 (ataxin 7 like 1)
- BAIAP3 (BAI1 associated protein 3)
- BCL7A (BAF chromatin remodeling complex subunit BCL7A)
- BID (BH3 interacting domain death agonist)
- BMP1 (bone morphogenetic protein 1)
- BRCA2 (BRCA2 DNA repair associated)
- BSPRY (B-box and SPRY domain containing)
- BTC (betacellulin)
- C9 (complement C9)
- CADM3 (cell adhesion molecule 3)
- CAPRIN2 (caprin family member 2)
- CASP2 (caspase 2)
- CD59 (CD59 molecule (CD59 blood group))
- CD84 (CD84 molecule)
- CDK2 (cyclin dependent kinase 2)
- CENPM (centromere protein M)
- CEP83 (centrosomal protein 83)
- CHI3L1 (chitinase 3 like 1)
- CHMP6 (charged multivesicular body protein 6)
- CIB2 (calcium and integrin binding family member 2)
- CLEC4M (C-type lectin domain family 4 member M)
- COG7 (component of oligomeric golgi complex 7)
- CRLF2 (cytokine receptor like factor 2)
- CROCC (ciliary rootlet coiled-coil, rootletin)
- CSTF1 (cleavage stimulation factor subunit 1)
- CYLD (CYLD lysine 63 deubiquitinase)
- CYP2A7 (cytochrome P450 family 2 subfamily A member 7)
- CYP4B1 (cytochrome P450 family 4 subfamily B member 1)
- DEPDC5 (DEP domain containing 5, GATOR1 subcomplex subunit)
- DNAJC4 (DnaJ heat shock protein family (Hsp40) member C4)
- DNAJC9 (DnaJ heat shock protein family (Hsp40) member C9)
- DSP (desmoplakin)
- DST (dystonin)
- ELK4 (ETS transcription factor ELK4)
- ESRRA (estrogen related receptor alpha)
- ESS2 (ess-2 spliceosome associated protein)
- EVA1B (eva-1 homolog B)
- FDFT1 (farnesyl-diphosphate farnesyltransferase 1)
- FGA (fibrinogen alpha chain)
- FXYD5 (FXYD domain containing ion transport regulator 5)
- GH1 (growth hormone 1)
- HEG1 (heart development protein with EGF like domains 1)
- HLA-DMA (major histocompatibility complex, class II, DM alpha)
- HLA-DRA (major histocompatibility complex, class II, DR alpha)
- HPRT1 (hypoxanthine phosphoribosyltransferase 1)
- HSPH1 (heat shock protein family H (Hsp110) member 1)
- IGHM (immunoglobulin heavy constant mu)
- IKBKE (inhibitor of nuclear factor kappa B kinase subunit epsilon)
- INPP1 (inositol polyphosphate-1-phosphatase)
- KLHL21 (kelch like family member 21)
- LINC01565 (long independently transcribed non-coding RNA 1565)
- MELK (maternal embryonic leucine zipper kinase)
- NGRN (neugrin, neurite outgrowth associated)
- NMT1 (N-myristoyltransferase 1)
- NOP16 (NOP16 nucleolar protein)
- QTMAN (queuosine-tRNA mannosyltransferase)
- RAB27A (RAB27A, member RAS oncogene family)
- SCARB1 (scavenger receptor class B member 1)
- TIMP2 (TIMP metallopeptidase inhibitor 2)
- USP14 (ubiquitin specific peptidase 14)
- WDR26 (WD repeat domain 26)
- WNT6 (Wnt family member 6)
- ZNF586 (zinc finger protein 586)
